# Ependymoma Ezhip K27M Like GSE124743 3

Organism: Mus musculus
Source: Enrichr library RNAseq Automatic GEO Signatures Mouse
Set type: genes differentially expressed between conditions of a GEO RNA-seq study

Up-regulated or higher (250):
S1pr3, Lgr4, Il17rd, Adamts9, Ank, Cst3, Cpxm1, Enc1, Mmd, Iqgap2, Lrrc8b, Zfp422, Selenoh, Mme, Sort1, Sfmbt2, Itga6, Fos, Hook1, Marcksl1, Cd24a, Gxylt2, Slc30a4, Fam180a, Sfrp2,
Prg4, Zfhx2, Nr4a3, Col7a1, Arhgap28, Med12l, Bmf, Chd7, Dusp6, Hoxd10, Sox4, Zfand5, Mt2, Gulp1, Fzd3, Slc40a1, Foxd1, Nrep, H2ac12, Zfp664, Zeb1, Dennd5b, Gata4, Sacs, H2az2,
Pamr1, Nav3, Bend4, Pcp4l1, Abca1, Pdgfra, Plce1, Fhl1, Adcyap1, Pkig, Thbs2, Fkbp4, Grin2c, Elmo1, Fndc3c1, Sncaip, Nkx2-3, Peg3, Cacnb2, Selenow, Mrfap1, Flt4, Mmp13, Foxp4, Jph1,
Maf, Nkx6-1, S1pr1, Lrrc8c, Lpin2, Nrp2, Dmxl2, Vmp1, Hoxd11, Cxcl14, Cdh13, Cpm, Adgrb2, Fzd1, Reep1, En2, Rragd, Tcim, Mtss1, Plag1, Lrp2, Tcf7, Sptb, Sh3rf2, Peli2,
Hivep2, Prickle1, Rasa1, Hoxd13, Tmem119, Tro, Spp1, Csrp1, Megf6, Egr2, Man2a1, Errfi1, Plxna2, Cables1, Lhx2, Eps8, Cnbp, Kif1a, Bahd1, Ephb6, Stra6, Septin3, Dennd11, Igfbp2, Zfp704,
Nr4a1, Ctnnal1, Axin2, Pkdcc, Pde3b, Hoxb9, Six3, Herc3, Srgap1, Cp, Syt13, Kif26b, Tsc22d1, Plxnc1, Slc16a2, Crmp1, Ccn4, Tgfbi, Atp9a, Skil, Otx2, Bmi1, Tead2, Spats2l, Slc1a2,
Gnai1, Arl4c, Scube1, Kdm7a, Rin2, Dusp1, Sdc1, Hoxb13, Ccser1, Gas7, Sall3, Clu, Nkx2-5, Ccn1, She, Mt1, Fosl2, Pdzrn3, Thsd7a, L1cam, Tfap2b, Nuak1, Crabp1, St6galnac2, Rdh10,
Shroom3, Kdm5b, Cnpy1, Msi1, Cacna1h, Pitx2, Msln, Tmem47, Rhou, Gpnmb, Pcdh7, Sfrp1, Lef1, Hs6st1, Stk26, Sox2, Tenm4, Zdbf2, Zic1, Pitx1, Pax6, Kank1, Htra1, Ndn, Aqp1,
Sema3e, Mef2c, Cbx2, Hmga1, Chchd7, Slc25a23, Net1, Setbp1, Phldb2, Hmcn1, Gjb2, Rybp, Dpysl3, Dnmt3a, Sdc4, St6gal1, Stox2, Prex1, Tes, Auts2, Ccnd2, Gpm6b, Npnt, Ildr2, Pgm5,
Arrdc3, Lratd2, Zfp536, Tiparp, Sim1, Zic2, Map3k5, Ltbp1, Eomes, Enah, Onecut2, Sema5a, Egr1, Inhbb, Cxadr, Pdgfc, Vax2, Perp, Pmaip1, A4galt, Rab11fip4, Grem1, Hdgfl3, Hipk2, Tbc1d16

Down-regulated or lower (250):
2900026A02Rik, Aars1, Abi3bp, Ablim1, AC149090.1, Acta2, Adam23, Adamts2, Adamts5, Adamts1, Adamtsl1, Adamtsl4, Adgrg6, Afdn, Agrn, Akap12, Alcam, Aldh18a1, Aldh1l2, Amotl1, Ank2, Antxr1, Anxa2, Apbb1ip, Aplp2, Apol9a,
Ar, Arhgef2, Asns, Aspn, Bcat1, Bgn, Boc, Bst2, C1s1, Cavin2, Cbr2, Ccdc80, Ccn5, Cd109, Cd248, Cd34, Cd47, Cdh11, Clic4, Col11a1, Col12a1, Col18a1, Col1a1, Col1a2, Col3a1,
Col5a2, Col5a3, Col6a1, Col6a2, Col6a3, Col8a1, Crim1, Csf1, Cspg4, Cyp1b1, Dag1, Dclk1, Dcn, Ddr2, Dennd4a, Deptor, Dip2a, Disp1, Dlc1, Dlk1, Dock6, Dtx3l, Dync1h1, Ebf1, Ece1,
Ecm1, Eef1a1, Efemp1, Egfr, Ehd2, Eif2ak2, Eln, Emilin2, Enpep, Epha3, Epha7, Esyt1, Eya4, Fam110b, Fam114a1, Fasn, Fat4, Fbn1, Flt1, Fn1, Fndc3b, Foxg1, Fscn1, Fzd4, Gask1b,
Gbp7, Glce, Gsc, H2-D1, H2-K1, H2-Q6, Hccs, Helz2, Hk1, Hoxa7, Hspg2, Dap, Id2, Ifi27l2a, Ifih1, Ifit1, Igf1, Igfbp3, Igfbp5, Igsf10, Igtp, Irgm2, Isg15, Itpripl2, Jag1,
Jcad, Kalrn, Kctd12, Klf2, Klf4, L3mbtl3, Lama2, Lama4, Lamb2, Ldlr, Lgals3bp, Lgals9, Lgalsl, Loxl1, Loxl4, Lpar4, Lrp1, Lss, Ltbp2, Ly6e, Mab21l1, Map2, Map4, Ebf3, Marcks,
Mbnl1, Medag, Mid1, Mindy2, Myh9, Myo1c, Myo7a, Myo9a, Nfia, Nfix, Nhsl1, Nid1, Nid2, Nktr, Notch3, Npr3, Nrg1, Ntn1, Oasl2, Ogn, P4ha1, P4ha2, Pabpc1, Pak3, Pag1,
Parp10, Parp14, Parp9, Peak1, Peg10, Piezo1, Pkm, Plagl1, Plec, Plekhh2, Plod2, Ccn3, Pml, Ppfia2, Ppp1r12b, Prelp, Prrx1, Prss23, Psat1, Ptn, Ptprd, Ptprm, Ptprq, Ptprz1, Ptx3,
Rai14, Rbms3, Rhoa, Rigi, Rnf213, Rplp0, Rrbp1, Rspo2, Rtp4, Samd9l, Sc5d, Scd2, Sec14l1, Sec24d, Sec31a, Sema3a, Sema3f, Serpine2, Serpinf1, Shisa5, Slc7a1, Slc7a5, Slco2a1, Slit2, Smpd3,
Smtn, Sp100, Sparc, Sptbn1, Stat1, Stat2, Stt3a, Svil, Tbrg1, Me1, Tor1aip1, Tor3a, Trhde, Ttyh3, Tubb2a, Ubc, Unc5c, Vat1l, Vgll3, Wdr6, Zc3hav1, Zeb2, Zfpm2, Znfx1

Study: GSE124743
